Organism: Homo sapiens
Source: Harmonizome dataset CMAP Signatures of Differentially Expressed Genes for Small Molecules
Set type: small molecule perturbation
Association: gene-small molecule associations by differential expression of gene following small molecule perturbation
Measurement: gene expression by microarray

Increased expression (98):
PLAGL2, MCCC2, TMEM134, VPS37A, ATP13A3, CACNB1, PHTF2, MYO1E, RFXAP, LMAN1, ERLIN1, CTIF, SC5D, MXD4, CD52, ELL2, PPARD, CLCF1, RPL10L, FNTB, BAZ1B, CCNG2, MYL4, PRNP, H2BC10,
GLCE, RNF126P1, HBS1L, MED20, CASP8, YKT6, DOK5, HIC2, NFYA, HSPA1L, DIMT1, RASA3, SRPRA, GNA13, SLC4A4, SCD, DDX3X, GPR19, RPS2, EPB41L4A, C6orf62, ASPSCR1, CDH6, RRP1B, IL3RA,
SRSF1, MAOA, GTF3C2, MAP3K8, ZSCAN12, SSBP3, RAB6A, RRN3P1, KCNAB1, METTL5, GTF2I, MAPK14, MRTFB, GFOD2, POFUT1, KIT, SP1, FOXRED2, PLK4, CDC5L, PIK3CD, OGFOD3, ZNF552, SLC25A40, BRD3OS,
ARL1, GNAQ, LRCH1, NXT2, FEM1C, MED21, HTATIP2, DMAC2L, CCDC93, CLIC4, MAPK1IP1L, SIRT5, FRMD1, TMCO1, KLK5, COPA, CASP2, IGF2BP3, CDK10, CDK6, PDZD7, NRP1, KCTD13

Decreased expression (100):
- ABCF3 (ATP binding cassette subfamily F member 3)
- ABHD14A (abhydrolase domain containing 14A)
- AIM2 (absent in melanoma 2)
- ANAPC2 (anaphase promoting complex subunit 2)
- ANKS1A (ankyrin repeat and sterile alpha motif domain containing 1A)
- APH1A (aph-1A gamma-secretase subunit)
- ARHGEF1 (Rho guanine nucleotide exchange factor 1)
- ARHGEF10L (Rho guanine nucleotide exchange factor 10 like)
- ATG16L1 (autophagy related 16 like 1)
- ATP8B1 (ATPase phospholipid transporting 8B1)
- BCORL1 (BCL6 corepressor like 1)
- BLVRB (biliverdin reductase B)
- C1orf21 (chromosome 1 open reading frame 21)
- CA5BP1 (carbonic anhydrase 5B pseudogene 1)
- CHMP7 (charged multivesicular body protein 7)
- CLN6 (CLN6 transmembrane ER protein)
- CLSPN (claspin)
- CORO7 (coronin 7)
- CPAP (centrosome assembly and centriole elongation protein)
- CRIP1 (cysteine rich protein 1)
- CWC25 (CWC25 spliceosome associated protein)
- DHX38 (DEAH-box helicase 38)
- DNASE1L1 (deoxyribonuclease 1 like 1)
- DVL1 (dishevelled segment polarity protein 1)
- ERF (ETS2 repressor factor)
- FAM222B (family with sequence similarity 222 member B)
- FAM53B (family with sequence similarity 53 member B)
- FCGRT (Fc gamma receptor and transporter)
- FHOD1 (formin homology 2 domain containing 1)
- GRAMD4 (GRAM domain containing 4)
- GTPBP6 (GTP binding protein 6)
- GUSBP3 (GUSB pseudogene 3)
- HCAR3 (hydroxycarboxylic acid receptor 3)
- HINFP (histone H4 transcription factor)
- HIRA (histone cell cycle regulator)
- IFT46 (intraflagellar transport 46)
- IL17RA (interleukin 17 receptor A)
- IPO4 (importin 4)
- ITGAL (integrin subunit alpha L)
- KATNIP (katanin interacting protein)
- KCTD7 (potassium channel tetramerization domain containing 7)
- KEAP1 (kelch like ECH associated protein 1)
- KLF11 (KLF transcription factor 11)
- LAX1 (lymphocyte transmembrane adaptor 1)
- LOC202181
- LRCH3 (leucine rich repeats and calponin homology domain containing 3)
- MED22 (mediator complex subunit 22)
- MGC12488
- MICALL2 (MICAL like 2)
- MICOS10P1 (MICOS10 pseudogene 1)
- MKNK2 (MAPK interacting serine/threonine kinase 2)
- MON1B (MON1 vesicular trafficking associated B)
- MS4A6A (membrane spanning 4-domains A6A)
- MTERF4 (mitochondrial transcription termination factor 4)
- MUM1
- MYO19 (myosin XIX)
- NT5M (5',3'-nucleotidase, mitochondrial)
- P2RX7 (purinergic receptor P2X 7)
- PACS2 (phosphofurin acidic cluster sorting protein 2)
- PALS2 (protein associated with LIN7 2, MAGUK p55 family member)
- PAQR6 (progestin and adipoQ receptor family member 6)
- PGAP6 (post-GPI attachment to proteins 6)
- PHACTR4 (phosphatase and actin regulator 4)
- PHGDH (phosphoglycerate dehydrogenase)
- PLOD3 (procollagen-lysine,2-oxoglutarate 5-dioxygenase 3)
- POLR1B (RNA polymerase I subunit B)
- PPFIA4 (PPFI scaffold protein A4)
- PRMT7 (protein arginine methyltransferase 7)
- RAB33B (RAB33B, member RAS oncogene family)
- RAD54L2 (RAD54 like 2)
- RASSF1 (Ras association domain family member 1)
- RBM38 (RNA binding motif protein 38)
- RBM42 (RNA binding motif protein 42)
- RECQL4 (RecQ like helicase 4)
- RETREG3 (reticulophagy regulator family member 3)
- RFNG (RFNG O-fucosylpeptide 3-beta-N-acetylglucosaminyltransferase)
- RWDD3 (RWD domain containing 3)
- S1PR4 (sphingosine-1-phosphate receptor 4)
- SEC31B (SEC31 homolog B, COPII component)
- SKI (SKI proto-oncogene)
- SLC35E3 (solute carrier family 35 member E3)
- SLC39A7 (solute carrier family 39 member 7)
- SLC4A2 (solute carrier family 4 member 2)
- SMG1 (SMG1 nonsense mediated mRNA decay associated PI3K related kinase)
- SNHG20 (small nucleolar RNA host gene 20)
- SPECC1L (sperm antigen with calponin homology and coiled-coil domains 1 like)
- SPIN1 (spindlin 1)
- SPON2 (spondin 2)
- TESC (tescalcin)
- TIMM50 (translocase of inner mitochondrial membrane 50)
- TOGARAM1 (TOG array regulator of axonemal microtubules 1)
- TOR4A (torsin family 4 member A)
- TRIM28 (tripartite motif containing 28)
- TTBK2 (tau tubulin kinase 2)
- TUBGCP5 (tubulin gamma complex component 5)
- UBQLN4 (ubiquilin 4)
- VPS8 (VPS8 subunit of CORVET complex)
- ZC3H12A (zinc finger CCCH-type containing 12A)
- ZDHHC11 (zDHHC palmitoyltransferase 11)
- ZW10 (zw10 kinetochore protein)

Set: bisoprolol-1287
